Nilvadipine
Homo sapiens, Enrichr library LINCS L1000 Chem Pert Consensus Sigs

Set type: genes differentially expressed after treatment with a drug or compound
Resource: https://maayanlab.cloud/sigcom-lincs/#/Download

Up-regulated or higher (246):
ABAT, ABCD3, ABHD2, ACSL1, ACVR1, ACVR2A, AEBP1, AGRN, AKR1C2, AMIGO2, ANGPT1, ANPEP, AOX1, APLP2, APOD, ARID1A, ATF1, ATP13A3, AZU1, BEX1, C1D, CA12, CAPN15, CBX5, CBX6,
CCL19, CCL20, CD52, CDC42EP3, CILP, CLEC11A, CNIH4, COBLL1, COL10A1, COL11A1, COL16A1, COL2A1, COL4A3, COMMD8, COMP, COX17, CPVL, CR2, CREB1, CRIP1, CSK, CST6, CTBP2, CTSA, CTSZ,
CXCL14, CXCL2, CXCL6, CYBA, CYFIP2, DCK, DDX39A, DDX3Y, DEGS1, DLC1, DLGAP4, DNAJB14, DPM3, DPP4, DPT, DPYSL2, DSE, E2F3, EFHD2, EIF1AY, ELAC2, ELK3, EML3, EMP3, ENC1,
ENPP1, EPHA3, EPS8, ESR1, ETS2, EVA1B, EXT1, FADS1, FADS2, FAP, FBLN2, FCER1A, FHOD1, FLG, FLRT2, FLRT3, FUT1, GAS1, GCLM, GLS, GPX3, GREM1, GRK2, GSTM3, GUCY1A1,
GULP1, HACD2, HOPX, HOXB2, HOXB6, HOXC10, HOXC6, ID2, INTS1, IPO13, IRS1, ISYNA1, ITGA4, JMJD6, KANK1, KCNE4, KDM5D, KIAA0930, KRAS, LAMB1, LAMP5, LDOC1, LGR4, LMNA, LMO3,
LRP8, LRPAP1, LRRC15, LRRC40, LSR, LTBP3, LY6E, LYPLA1, LYZ, MAGEA3, MAP7, MCUB, MEOX1, MFHAS1, MGAT2, MGAT4B, MMP1, MOB4, MPC2, NAT1, NBPF10, NFATC3, NME3, NNMT, NOTCH1,
NOTCH2, NPY1R, NT5E, NUDT3, NVL, OSBPL8, PCOLCE, PDCD10, PDGFC, PDZK1, PERP, PHACTR2, PIEZO1, PLEKHF2, PLXNB2, PPIC, PPP1R14B, PPP1R1A, PRR7, PSD3, PTER, PTGER2, PTGER3, PTGFR, PTK2B,
PTS, PXN, RAB25, RABEP2, RAMP1, RASGRP2, RBP4, RCN3, RECQL, RNF115, RNF19B, RNPS1, RPS4Y1, RUVBL1, SCAND1, SCARB1, SDC1, SEC23A, SERPINA5, SERPINF1, SF3B5, SH3BGRL3, SLC19A2, SLC1A1, SLC20A1,
SLC26A2, SLC2A6, SLC30A1, SLC35D1, SLC38A1, SLC39A8, SLC4A2, SNRPG, SPART, SPINK2, SPRED2, SRPX, STEAP1, STK25, STK26, STRN3, TACC3, TBC1D8B, TCL1A, TES, TFPI2, TFRC, THAP12, THBS1, TIPRL,
TMEM106B, TMEM126B, TNFAIP6, TNFRSF10B, TOB1, TOX3, TPSAB1, TPSB2, TRHDE, TSPAN13, TSPAN4, TSPYL5, TTR, TVP23B, TXLNA, TXNDC9, UFL1, USP9Y, VNN1, VPREB3, XPO7

Down-regulated or lower (243):
GRIA2, SLC7A11, HEBP1, CCL5, SOD2, MYBPC1, YTHDF1, VAMP1, PDE8B, DAZAP2, EDN1, VCL, IFITM1, UBE2J1, TIE1, TOX, KRT18, GBP1, LMO4, CASC3, DMD, PDE4B, DLST, IMPDH2, FAM171A1,
NTS, BMP4, PRF1, PLP1, PCSK6, DRC9, STAT3, AQP4, IRF1, MMP7, VWF, CYP1A1, CA2, HILPDA, RNASET2, IRS2, RFC2, AKR1B10, FCGR3B, ERAP2, EIF2D, NEFH, RAD23B, HLA-DQA1, CD40,
EIF4B, MTUS1, AMPD3, F3, PEA15, CHI3L2, MAL, ADA2, TACSTD2, IL2RG, LAPTM5, MNDA, ALDH7A1, RSL1D1, PDZK1IP1, CXCL13, MAN1C1, AK4, DHTKD1, CST7, EGR2, PTCH1, SIRT3, MARCKS, C1S,
HEY1, CADM1, IDO1, KAZN, MAN2A1, KDM3A, DEPP1, IFIT3, CCNB1, BTN3A1, GOLM1, NRN1, TMEM35A, NCF2, RNF167, PMP2, LOXL2, BTN3A2, HSPA2, IL2RB, AKAP12, APOBEC3B, CFLAR, TNFAIP2, RELN,
C1QA, DKK1, EIF2S3, ALCAM, ABHD4, INHBB, LGALS3, PAICS, C1QB, ADPRM, HLA-DRA, NIPSNAP1, LPAR6, ATF3, ENTPD1, CCNA1, TARP, TPD52, PI3, IGBP1, HACD1, PDLIM1, CORO2A, JCHAIN, MAX,
SPTBN1, COBL, REEP5, ODAM, IKBKE, CPS1, SPARCL1, TEAD4, BTN3A3, EDNRB, ID4, CAV1, CLDN10, CLDN7, MTIF2, ANOS1, ADAT1, PADI2, GNA13, TNFSF10, ANXA3, TARBP1, KIF20A, ASNS, ALOX5AP,
TRMT2B, SET, GNAI1, GPM6B, TSPAN31, CXADR, PRUNE2, PTPRZ1, LRRN3, CD74, MXI1, RFC5, ATP9A, FABP7, SERPINB9, UTP14A, NMI, GSDME, LTF, COCH, PHB2, KRT17, L1CAM, CRK, DENND2D,
SLC2A5, LCP2, CX3CR1, SLC22A4, SST, TSPAN8, SPARC, LAMA3, GPRC5B, SLPI, RTN2, FOXF2, MMP12, DNASE2, TFDP2, BHLHE41, KIF5C, BASP1, GAP43, MSH2, DMBT1, MPHOSPH8, NUSAP1, ARHGDIB, ADM,
ALDH5A1, OXTR, ABCG2, STXBP6, CARMIL1, BCAS3, CD86, ENO2, NUDT4, FOXC1, RELB, GRB7, CXCL10, FOSL1, SOX9, DCUN1D4, PDIA3, SNCA, LITAF, SRGN, NLRP2, CTSS, KCNJ2, PLK2, NCAM1,
C1R, CCL4, DMTF1, STATH, CD53, OXA1L, HERPUD1, FOS, SLC2A1, SMARCD2, ETHE1, ALOX5, CRABP1, OFD1, CETN2, GSTZ1, UQCRC2, APOC2
